endometriosis DOID-289 human GSE23339 sample 883
Homo sapiens, Enrichr library Disease Perturbations from GEO

Study: GSE23339
Set type: genes differentially expressed in disease samples or models against controls
Resource: http://www.ncbi.nlm.nih.gov/geo/

Up-regulated or higher (315):
ABCA1, ABCA8, ABLIM1, ACTA2, ACTG1, ADAMTS1, ADAMTS4, ADM, AEBP1, AKR1B1, ALOX5AP, AMHR2, ANKRD33, ANTXR1, APOA1, APOC1, APOE, ARHGDIB, ASAP3, ATP6V1B2, B2M, BAMBI, BGN, BICC1, BOC,
BRI3, BST2, BTG2, C11orf96, C12orf57, C1QA, C1QB, C1QC, C1R, C1S, C3, C7, CALM2, CAMLG, CCDC3, CCL2, CCN1, CCN2, CCN5, CD14, CD163, CD68, CD74, CDH11, CEBPB,
CEBPD, CFB, CFH, CHMP1B, CHST15, CLDN11, CNRIP1, COL10A1, COL11A1, COL16A1, COL1A1, COL1A2, COL5A1, COL5A2, COL6A1, COL6A3, COL8A1, COLEC11, COLEC12, COMMD6, COMP, CPVL, CPXM2, CREG1, CSF1R,
CSTB, CTHRC1, CTSB, CTSD, CTSK, CTSL, CXCL12, CXCL2, CXCL8, CXCR4, CYBRD1, CYP1B1, CYP27A1, DAB2, DACT1, DCN, DIRAS3, DLK1, DPYSL3, DSE, DUSP1, EEF2, EFEMP2, EGR1, EGR2,
EIF1B, EIF4A2, ELK1, ENC1, FCER1G, FCGR2A, FCGRT, FHL2, FNDC1, FOS, FOSB, FSCN1, FTL, FUCA1, GADD45A, GADD45B, GAS1, GATM, GFPT2, GJB2, GLT8D2, GM2A, GNG11, GNS, GPC3,
GPNMB, GPR183, GSTO1, HBA1, HBB, HEBP1, HERC5, HEXB, HLA-DMA, HLA-DMB, HLA-DPA1, HLA-DRA, HLA-DRB1, HLA-DRB3, HLA-DRB5, HMOX1, HOXC6, HTRA1, ID3, IER3, IFI30, IFI6, IFNGR2, IGFBP5, IGSF6,
IL13RA1, IL6, ITGB2, ITM2A, ITM2B, ITPRIP, JAM3, JCHAIN, KCTD12, KLF2, LAMC1, LAMP5, LAPTM5, LGMN, LHFPL6, LIPA, LMCD1, LTA4H, LTF, LXN, LY96, LYZ, MAFB, MARCKS, MCUB,
MFSD1, MGST3, MS4A6A, MS4A7, MS4A8, MT1A, MT2A, MX1, MXRA5, MYH10, MYL12A, NFE2L2, NFIX, NFKBIA, NKD2, NNMT, NOP53, NPC2, NPL, NR4A2, NSG1, NUCB1, NUPR1, OAZ1, OLFML1,
OLFML3, OLR1, PAPSS2, PBX3, PCED1B, PDGFRA, PDGFRL, PDPN, PEG3, PGM1, PHGDH, PIM1, PLA2G2A, PLAAT3, PLAAT4, PLAU, PLIN3, PLOD2, PLSCR4, PLTP, PMP22, PODN, PPT1, PRAG1, PRCP,
PRNP, PROS1, PSAP, PTGIS, RAB31, RARRES1, RARRES2, RBP1, RGS1, RGS16, RNA28S5, RNASE1, RNF144A, RPL11, RPL13AP6, RPL19, RPL26, RPL30, RPL35A, RPL36, RPL36AL, RPL38, RPL39, RPL9, RPLP2,
RPS13, RPS14, RPS20, RPS27A, RPS5, RPS9, RWDD4, S100A10, SARAF, SCARB1, SCD, SCPEP1, SDCBP, SELENOP, SERPINA3, SERPINE1, SERPINE2, SERPINF1, SFRP2, SGCE, SGK1, SIRPA, SLC15A3, SLC2A3, SMOC2,
SNHG5, SOD1, SORCS2, SPARC, SPON1, SPRR2F, SRGN, SRPX2, ST13, ST13P4, ST3GAL4, STAT2, SULF1, TAGLN, TCEA3, TCEAL2, TCEAL4, TCEAL9, TCF21, TENT5A, TGFBR3, THBS1, THBS2, TIMP1, TIMP2,
TKT, TMEM51, TMEM98, TMSB10, TNFAIP3, TNS3, TOMM7, TYROBP, UBA52, UCHL1, VGLL4, VIM, VWF, ZFP36, ZNF521

Down-regulated or lower (285):
ACADVL, ACSL5, ACTB, ACTG2, ADAMTS8, ADGRE5, AGR2, AHNAK2, AHR, AIF1L, ALDH1A2, ALKBH5, ALPL, ANAPC4, AP1S2, APCDD1, ASRGL1, ATP2B4, ATP5F1B, BPIFB1, C9orf152, CALD1, CAP1, CAPZA2, CCDC146,
CCND1, CCT2, CD24, CD248, CD44, CD81, CDC37, CDC42EP4, CDCA7, CDK2AP1, CETN2, CFL1, CGNL1, CKB, CLDN10, CLDN3, CLEC3B, CNDP2, CNN1, CNOT11, COL4A1, COL4A5, COL7A1, COX6C, COX7A2,
CRABP2, CRIP1, CRYAB, CRYZ, CSRP1, CTXN1, CXCL14, DAD1, DARS1, DEFB1, DERA, DES, DKK1, DLX5, DNAJC28, DNMT1, DUSP3, DYNC1H1, ECI1, EDNRA, EEF1A1, EFHD1, ELAPOR1, ELOB, EMILIN2,
EMP1, EPCAM, ESR1, EZR, FBLN1, FHL1, FLNC, FOXO1, GABRP, GALNT4, GAPDH, GCNT3, GLA, GLIPR2, GNAS, GNLY, GP1BB, GPX3, GSTP1, GZMA, H19, H2AZ1, H4C3, HADH, HINT1,
HMGCR, HOXB5, HSP90B1, HSPA1A, HSPA1B, HSPB1, HTR2B, IFITM2, IGF2, IGFBP3, IGFBP6, IL18, IRX3, ISOC1, ITPR3, JAZF1, JMJD8, JUND, KCNMB1, KRT19, LAMA5, LAMC3, LDB2, LGALS1, LMO4,
LPP, LTBP4, MANF, MEIS1, MFAP5, MFGE8, MIF, MIR503HG, MMP11, MMP26, MMP7, MOXD1, MPZL2, MRPS6, MSX1, MT1F, MT1G, MUC1, MXD4, MYH11, MYL12B, MYL6, MYLIP, MYOF, NCKAP1,
NDUFB2, NDUFS6, NDUFS8, NIBAN2, NREP, OLFM1, OSBP, OXTR, PAEP, PAGE4, PALLD, PAM, PAMR1, PAPLN, PAPSS1, PARM1, PCOLCE, PCP4, PDIA4, PDLIM1, PERP, PFN1, PGRMC1, PHLDB1, PI16,
PIGR, PLOD1, PLPP1, PLVAP, POLD2, POLR2A, PPA1, PPP1CB, PPP2R1A, PRICKLE2, PRSS23, PRSS8, PSMB1, PTGDS, PTPN11, RAB11A, RACK1, RAI14, RAMP1, RASD1, RASL12, RBPMS2, RGCC, RHOQ, RHOU,
RNASET2, RND3, RORB, RPL13AP3, RPL5, RPN1, RPS11, RPS12, RPS16, RPS19, RPS25, RPS29, RRAS, RSPO3, S100A4, S100A6, SAE1, SAT1, SCGB1D2, SCGB1D4, SCGB2A1, SCGB3A1, SCNN1A, SDC4, SERPINA5,
SF3B2, SINHCAF, SLC24A3, SLC25A51, SLC2A8, SLC5A8, SLC7A1, SLCO2A1, SLIRP, SLMAP, SLPI, SNAR-A1, SND1, SOX17, SPCS2, SPINT2, SPOCK1, SRSF1, SSR4, ST6GALNAC1, STK26, STT3A, TAP1, TBL1X, TCN1,
TFF3, TGM2, TJP1, TLE1, TMBIM6, TMED2, TMEM101, TMEM123, TMEM158, TMEM205, TMEM59, TNC, TPI1, TPM2, TRIB1, TST, TUBA1B, TUBA1C, TUBB4B, TUG1, TWIST2, TXLNA, TXN, TXNIP, UBC,
UGT2B7, UQCRQ, VCL, XBP1, XRCC5, YWHAQ, ZDHHC14, ZNF14, ZNF486, ZYX
